Gene set: BRD-A10188456_-666_A549_6.0_h_10.0_um
Species: Homo sapiens
Database: Harmonizome dataset LINCS L1000 CMAP Signatures of Differentially Expressed Genes for Small Molecules
Set type: small molecule perturbation
Association: gene-small molecule associations by differential expression of gene following small molecule perturbation
Measurement: gene expression by L1000 assay

Increased expression (88):
- 1060P11.3
- ACSL1 (acyl-CoA synthetase long chain family member 1)
- AHNAK (AHNAK nucleoprotein)
- AHNAK2 (AHNAK nucleoprotein 2)
- AKAP13 (A-kinase anchoring protein 13)
- ANPEP (alanyl aminopeptidase, membrane)
- ASPN (asporin)
- AZGP1 (alpha-2-glycoprotein 1, zinc-binding)
- BCL6 (BCL6 transcription repressor)
- BGN (biglycan)
- C3 (complement C3)
- C5AR1 (complement C5a receptor 1)
- CALD1 (caldesmon 1)
- CAV2 (caveolin 2)
- CCN2 (cellular communication network factor 2)
- CD163 (CD163 molecule)
- CD59 (CD59 molecule (CD59 blood group))
- CDH3 (cadherin 3)
- CDK19 (cyclin dependent kinase 19)
- CEBPD (CCAAT enhancer binding protein delta)
- CP (ceruloplasmin)
- CPM (carboxypeptidase M)
- CSTA (cystatin A)
- CYP4B1 (cytochrome P450 family 4 subfamily B member 1)
- DDIT4 (DNA damage inducible transcript 4)
- DEPP1 (DEPP autophagy regulator 1)
- DUSP1 (dual specificity phosphatase 1)
- FERMT2 (FERM domain containing kindlin 2)
- FGFR2 (fibroblast growth factor receptor 2)
- FKBP5 (FKBP prolyl isomerase 5)
- FOXO3 (forkhead box O3)
- GADD45A (growth arrest and DNA damage inducible alpha)
- GADD45B (growth arrest and DNA damage inducible beta)
- GLRX (glutaredoxin)
- HLA-DQB1 (major histocompatibility complex, class II, DQ beta 1)
- KLF7 (KLF transcription factor 7)
- KLF9 (KLF transcription factor 9)
- KRT14 (keratin 14)
- KRT17 (keratin 17)
- KRT5 (keratin 5)
- KRT6B (keratin 6B)
- LPL (lipoprotein lipase)
- MAOB (monoamine oxidase B)
- MFAP5 (microfibril associated protein 5)
- MPZL2 (myelin protein zero like 2)
- MS4A4A (membrane spanning 4-domains A4A)
- MT1E (metallothionein 1E)
- MT1M (metallothionein 1M)
- MT1X (metallothionein 1X)
- NCF2 (neutrophil cytosolic factor 2)
- NFKBIA (NFKB inhibitor alpha)
- NNMT (nicotinamide N-methyltransferase)
- NOL3 (nucleolar protein 3)
- NOX4 (NADPH oxidase 4)
- OSBPL10 (oxysterol binding protein like 10)
- PDK4 (pyruvate dehydrogenase kinase 4)
- PDZD2 (PDZ domain containing 2)
- PER1 (period circadian regulator 1)
- PICALM (phosphatidylinositol binding clathrin assembly protein)
- PIK3R1 (phosphoinositide-3-kinase regulatory subunit 1)
- PRKCD (protein kinase C delta)
- PTPRF (protein tyrosine phosphatase receptor type F)
- PTPRO (protein tyrosine phosphatase receptor type O)
- PXN (paxillin)
- S100A8 (S100 calcium binding protein A8)
- SERPINA1 (serpin family A member 1)
- SERPINE1 (serpin family E member 1)
- SERPING1 (serpin family G member 1)
- SH3BGRL (SH3 domain binding glutamate rich protein like)
- SLC29A1 (solute carrier family 29 member 1 (Augustine blood group))
- SLC31A2 (solute carrier family 31 member 2)
- SLC38A2 (solute carrier family 38 member 2)
- SOX11 (SRY-box transcription factor 11)
- SULF1 (sulfatase 1)
- TFAP2B (transcription factor AP-2 beta)
- TIMP3 (TIMP metallopeptidase inhibitor 3)
- TLR2 (toll like receptor 2)
- TLR4 (toll like receptor 4)
- TMEM204 (transmembrane protein 204)
- TMT1A (thiol methyltransferase 1A)
- TREM1 (triggering receptor expressed on myeloid cells 1)
- TSC22D3 (TSC22 domain family member 3)
- VCAN (versican)
- VSIG4 (V-set and immunoglobulin domain containing 4)
- ZBTB16 (zinc finger and BTB domain containing 16)
- ZFP36 (ZFP36 zinc finger CCCH-type)
- ZNF512B (zinc finger protein 512B)
- ZW10 (zw10 kinetochore protein)

Decreased expression (67):
- FOSL1 (FOS like 1, AP-1 transcription factor subunit)
- BIN1 (bridging integrator 1)
- QPRT (quinolinate phosphoribosyltransferase)
- HOMER1 (homer scaffold protein 1)
- TBC1D4 (TBC1 domain family member 4)
- DEFB1 (defensin beta 1)
- ID1 (inhibitor of DNA binding 1)
- ID4 (inhibitor of DNA binding 4)
- NTS (neurotensin)
- HSPA8 (heat shock protein family A (Hsp70) member 8)
- LY6D (lymphocyte antigen 6 family member D)
- DUSP4 (dual specificity phosphatase 4)
- CST1 (cystatin SN)
- ENC1 (ectodermal-neural cortex 1)
- SPRY2 (sprouty RTK signaling antagonist 2)
- IER3 (immediate early response 3)
- PCP4 (Purkinje cell protein 4)
- TESC (tescalcin)
- AKR1B10 (aldo-keto reductase family 1 member B10)
- ABCC5 (ATP binding cassette subfamily C member 5)
- CXCL8 (C-X-C motif chemokine ligand 8)
- NQO1 (NAD(P)H quinone dehydrogenase 1)
- TFF3 (trefoil factor 3)
- GALNT12 (polypeptide N-acetylgalactosaminyltransferase 12)
- SEL1L3 (SEL1L family member 3)
- C2CD2 (C2 calcium dependent domain containing 2)
- RAP1GAP (RAP1 GTPase activating protein)
- GOLM1 (golgi membrane protein 1)
- FERMT1 (FERM domain containing kindlin 1)
- IGFBP3 (insulin like growth factor binding protein 3)
- GAD1 (glutamate decarboxylase 1)
- FOLR1 (folate receptor alpha)
- GDF15 (growth differentiation factor 15)
- PFDN4 (prefoldin subunit 4)
- CX3CR1 (C-X3-C motif chemokine receptor 1)
- AURKA (aurora kinase A)
- CEACAM5 (CEA cell adhesion molecule 5)
- NR0B1 (nuclear receptor subfamily 0 group B member 1)
- PLK2 (polo like kinase 2)
- TNNT1 (troponin T1, slow skeletal type)
- NAV3 (neuron navigator 3)
- RCN1 (reticulocalbin 1)
- LCN2 (lipocalin 2)
- MATN2 (matrilin 2)
- GSTM3 (glutathione S-transferase mu 3)
- SLC7A11 (solute carrier family 7 member 11)
- UCHL1 (ubiquitin C-terminal hydrolase L1)
- CCL2 (C-C motif chemokine ligand 2)
- SCGB2A1 (secretoglobin family 2A member 1)
- CEACAM6 (CEA cell adhesion molecule 6)
- GALNT10 (polypeptide N-acetylgalactosaminyltransferase 10)
- AGR2 (anterior gradient 2, protein disulphide isomerase family member)
- PHLDA1 (pleckstrin homology like domain family A member 1)
- MID1 (midline 1)
- PPIF (peptidylprolyl isomerase F)
- MARCKS (myristoylated alanine rich protein kinase C substrate)
- FLRT2 (fibronectin leucine rich transmembrane protein 2)
- ETV5 (ETS variant transcription factor 5)
- HERC5 (HECT and RLD domain containing E3 ubiquitin protein ligase 5)
- DDX10 (DEAD-box helicase 10)
- IFI6 (interferon alpha inducible protein 6)
- SMAD3 (SMAD family member 3)
- GSTP1 (glutathione S-transferase pi 1)
- LAPTM4B (lysosomal protein transmembrane 4 beta)
- GPX2 (glutathione peroxidase 2)
- COCH (cochlin)
- OLFML3 (olfactomedin like 3)
